CPC006 MDST8 6H-parthenolide-10.0
Homo sapiens, Enrichr library LINCS L1000 Chem Pert

Set type: genes differentially expressed after treatment with a drug or compound
Resource: https://clue.io/

Up-regulated or higher (52):
GBE1 CST8 KSR1 AP3S2 NCR3 PHGDH DVL1 NUSAP1 ASPN GNG5 C5 KLHL21 STK38 CH25H NREP NTRK2 CNTN1 DMAC2 YJU2 TOR1AIP1 MELK ITGB2 DENR CEP57 TBC1D1
CCR3 CAT PPP2R5B MT1G MTMR7 BTF3P11 NR0B2 HEATR1 EHD1 CDK10 HMOX1 NBR1 CYLD DKFZP434A062 ADAM10 HSPH1 PTK2B IGHM NR0B1 ANKRA2 MAP2K2 PKP3 RRN3P1 CORO1A CD40
MEIS3P1 RPAIN

Down-regulated or lower (91):
- SNX6 (sorting nexin 6)
- TATDN2 (TatD DNase domain containing 2)
- IGF2R (insulin like growth factor 2 receptor)
- ARID5B (AT-rich interaction domain 5B)
- NPRL3 (NPR3 like, GATOR1 complex subunit)
- NRTN (neurturin)
- P2RY14 (purinergic receptor P2Y14)
- ATP2B3 (ATPase plasma membrane Ca2+ transporting 3)
- FERMT2 (FERM domain containing kindlin 2)
- CPNE6 (copine 6)
- CEP290 (centrosomal protein 290)
- RADX (RPA1 related single stranded DNA binding protein, X-linked)
- PPID (peptidylprolyl isomerase D)
- DLGAP1 (DLG associated protein 1)
- NRSN2 (neurensin 2)
- LOX (lysyl oxidase)
- CPN2 (carboxypeptidase N subunit 2)
- SPAG7 (sperm associated antigen 7)
- ADCY2 (adenylate cyclase 2)
- CAPRIN1 (cell cycle associated protein 1)
- COL10A1 (collagen type X alpha 1 chain)
- CD63 (CD63 molecule)
- RBCK1 (RANBP2-type and C3HC4-type zinc finger containing 1)
- DPF2 (double PHD fingers 2)
- JADE2 (jade family PHD finger 2)
- FAM163A (family with sequence similarity 163 member A)
- CCL17 (C-C motif chemokine ligand 17)
- ATF1 (activating transcription factor 1)
- ELAVL1 (ELAV like RNA binding protein 1)
- CRB1 (crumbs cell polarity complex component 1)
- PTPN13 (protein tyrosine phosphatase non-receptor type 13)
- ACOX1 (acyl-CoA oxidase 1)
- IQCH (IQ motif containing H)
- KAT8 (lysine acetyltransferase 8)
- EID1 (EP300 interacting inhibitor of differentiation 1)
- ADGRE5 (adhesion G protein-coupled receptor E5)
- CDC14B (cell division cycle 14B)
- OPLAH (5-oxoprolinase, ATP-hydrolysing)
- CRYZ (crystallin zeta)
- EFHD1 (EF-hand domain family member D1)
- CAPNS1 (calpain small subunit 1)
- C2 (complement C2)
- ST6GAL1 (ST6 beta-galactoside alpha-2,6-sialyltransferase 1)
- APMAP (adipocyte plasma membrane associated protein)
- BCAT1 (branched chain amino acid transaminase 1)
- TMEM230 (transmembrane protein 230)
- CNOT4 (CCR4-NOT transcription complex subunit 4)
- CHL1 (cell adhesion molecule L1 like)
- PHC1 (polyhomeotic homolog 1)
- PRKACA (protein kinase cAMP-activated catalytic subunit alpha)
- PAIP1 (poly(A) binding protein interacting protein 1)
- HLA-DRA (major histocompatibility complex, class II, DR alpha)
- ADAM28 (ADAM metallopeptidase domain 28)
- COPE (coat protein complex I subunit epsilon)
- CCDC33 (coiled-coil domain containing 33)
- SNHG20 (small nucleolar RNA host gene 20)
- KAZN (kazrin, periplakin interacting protein)
- HNRNPH3 (heterogeneous nuclear ribonucleoprotein H3)
- DBP (D-box binding PAR bZIP transcription factor)
- CCDC40 (coiled-coil domain 40 molecular ruler complex subunit)
- FGFR2 (fibroblast growth factor receptor 2)
- IGFALS (insulin like growth factor binding protein acid labile subunit)
- LDB3 (LIM domain binding 3)
- GATA3 (GATA binding protein 3)
- YWHAE (tyrosine 3-monooxygenase/tryptophan 5-monooxygenase activation protein epsilon)
- CSGALNACT2 (chondroitin sulfate N-acetylgalactosaminyltransferase 2)
- CCL19 (C-C motif chemokine ligand 19)
- ATP6V0C (ATPase H+ transporting V0 subunit c)
- DDX17 (DEAD-box helicase 17)
- IDH3A (isocitrate dehydrogenase (NAD(+)) 3 catalytic subunit alpha)
- SEC63 (SEC63 protein translocation regulator)
- KIF22 (kinesin family member 22)
- GP2 (glycoprotein 2)
- ENPP1 (ectonucleotide pyrophosphatase/phosphodiesterase 1)
- CD47 (CD47 molecule)
- ASS1 (argininosuccinate synthase 1)
- CYP1A1 (cytochrome P450 family 1 subfamily A member 1)
- NPAS2 (neuronal PAS domain protein 2)
- XBP1 (X-box binding protein 1)
- ETV7 (ETS variant transcription factor 7)
- HTRA1 (HtrA serine peptidase 1)
- ASAP3 (ArfGAP with SH3 domain, ankyrin repeat and PH domain 3)
- NUP188 (nucleoporin 188)
- P2RY2 (purinergic receptor P2Y2)
- CLDN7 (claudin 7)
- CARMIL1 (capping protein regulator and myosin 1 linker 1)
- CALCRL (calcitonin receptor like receptor)
- FAM53B (family with sequence similarity 53 member B)
- CD164 (CD164 molecule)
- APOE (apolipoprotein E)
- FOXD2 (forkhead box D2)
